# KMT2B

Organism: Homo sapiens
Source: CM4AI KOLF21J CRISPRi Gene Perturbation Atlas, Harmonizome

Up-regulated genes (300):
SMC1A, ATP5ME, KCNK5, SPMIP11, RPL23A, BSND, BANF2, IL12A, UBE2NL, LY6S, SMPX, EVI2A, USP6, PLA2G2A, IDI2, ROPN1L, PROM2, RPS26, GNG5B, LIPH, TAS2R5, CEBPZ, TIMD4, HLX, LGSN,
MS4A13, OR8D4, SERPINB4, RNF227, CLEC20A, ITGA11, FAM186A, PPTC7, NHLRC4, SULT2B1, GML, SUPT20HL1, EPPIN, KCNJ16, GOLGA8N, CNGB1, ADCY10, CCDC171, DNAAF3, CTAG2, GLYATL1B, RPL41, GFI1B, DIPK2B, SPG21,
CCNA1, TGFB1, CACNA1S, P2RY6, MECOM, HIVEP3, LY6L, CD300E, CTCFL, RHO, GAS6, PIR, LYST, NAT16, OLIG3, DYM, TUBB3, WNT9B, CXXC5, CACNG3, TMPPE, IL1B, ADAD2, AK4, NDRG1,
IL11RA, TRHR, EOLA1, SLC35G5, DGLUCY, NCF1, RALGPS2, COX4I2, KLHL41, H3C3, RPS11, OPRL1, STRIP2, PSG8, DDX5, BCAT1, TRIM63, PLEKHN1, FOSB, IFIT1B, SRD5A1, BNIP3L, MRPL19, TMEM86A, ATPAF1,
BCAS1, PGA5, SIGLEC16, PSD2, HUS1, BET1L, EIF2D, SLC4A1, SLC2A5, EBF3, KLK2, ZNF219, PAGE2B, HLA-DRB5, HAMP, DEFB124, RPS27, TKTL1, CFB, GAPDHS, YKT6, B2M, S100A11, ARL16, SKA2,
FXYD3, ATP5PD, PTP4A1, ARL9, GPR83, SPINK14, C16orf54, BRD3, SLC46A2, SLITRK1, PAX9, CD24, HS3ST6, WEE2, ESX1, RPS20, RSL24D1, DLAT, PAX3, CXCL1, ERFL, PPP1R3G, NFAM1, HOOK2, TCHH,
C22orf31, FSCN1, ANKH, MS4A5, TMEM14C, NPNT, RPL38, TRIM62, ITGB7, RAET1G, ACKR5, PRSS57, PLEKHG7, RPL7, KIF9, CSF3R, DCBLD2, SLC6A6, POTEF, GAL3ST2, NOTCH2NLB, KDR, DKK1, SASH3, ETHE1,
TIMM29, TBC1D14, PCDHGB6, LILRB3, MUC22, TBX22, KBTBD8, DENND10, GAB4, KNG1, PLEKHA4, HTR1B, SLC6A3, LITAFD, ANXA8, ACP3, KRT10, EGR3, LCN1, SLC34A3, ZCCHC3, GBX2, MAGED4, DNAH5, POU4F2,
CLEC5A, SCFD2, BAHCC1, C22orf42, RPL17, ERAP2, TM4SF20, RNASE11, RFXAP, ZNF574, GSN, IL33, F2, NOX1, PLEKHS1, SULT1E1, B3GAT2, FABP9, ULK4, GRIN1, HEPH, ITGAM, HERC2, UCN, NPIPA9,
TFF3, GNG10, MEIOB, FAM204A, OR4D9, NUTM2B, OOSP1, KHDC3L, C1QTNF1, C11orf87, UPF3B, ZNF132, SEMA4C, ATG12, CPHXL, C1orf50, LRRN4CL, FBXO40, TSPAN1, DIRAS2, CCDC17, RAB3C, TBC1D17, MOSPD2, DGKD,
IL1R2, ARHGAP5, SOAT2, MUCL3, TOMM7, APOL6, VIT, CHMP7, LRRC71, GSG1, UBL4A, USP45, CNTN2, KCNA6, MC5R, DSG1, SRPK3, GCSH, EFCC1, GPBP1L1, SOSTDC1, ROM1, DOP1A, P2RX2, IMPG1,
HARS1, MPIG6B, UTS2, RPS12, SRRM2, COXFA4L3, ANKRD29, LSM1, HSD3B2, RSPH10B, CLIP2, CELA3A, PLCD4, MEIKIN, OR2AG1, CREG1, MZT2A, NHEJ1, ADAM12, EFEMP1, LKAAEAR1, NHERF4, CSF1R, PAK1, AK3
